Organism: Rattus norvegicus
Source: Enrichr library DrugMatrix
Set type: genes differentially expressed in rat or human cells and tissues after a compound
Resource: https://ntp.niehs.nih.gov/drugmatrix/

Up-regulated or higher (316):
Slc25a3, Micos10, Slc4a4, Adra1b, Pdia3, Timcc, Rbm10, Tceal9, Cyp51, Ibsp, Cycs, Bola1, Hipk1, Copz1, Gramd1b, Smco4, Akr1b15, Pbld1, Nedd4, Pcmtd2, Hypk, Slc37a4, Mtss1, Tmed2, Npc2,
LOC100125365, Slc49a4, Tfg, Ythdf3, Isca1, Bap1, Msrb1, Eci3, Minpp1, Sparc, Gstm1, Tsc22d3, Prph, Id2, Hprt1, Csrp1, Mgat3, Dab2ip, Uso1, Popdc2, Irak2, Mtor, Bpnt1, Echdc2, Jade1,
Top1, Camta2, Hspe1, Tm9sf2, Esd, Cndp1, Plekhb2, Nsa2, Trpc4ap, Eef2, Acsl1, Rps17, Nudt16l1, Plpp3, Pnp, Gamt, Furin, Ppp2ca, Prodh2, Cd48, Rock2, Serp1, Sgta, Rhoa, Slc48a1,
Tmem14c, Ivns1abp, Slc22a2, Nit2, Ephx1, Haao, Nsf, Maf1, Cstb, Mcrip2, Hdac1, Stx7, Tmbim6, Cd302, Olfml1, Puf60, Mrpl15, Rps15, Thnsl2, Trappc6a, Utp3, Slc7a12, Psma1, Cdk19, Ppp1r14a,
Psmd2, C1h11orf58, Wdfy1, Galnt11, Ndufa3, Klf9, Tatdn2, Igfbp3, Slc17a5, Gclc, Slpi, Fh, Bzw1, Ctsh, S100a1, Tmem126a, Dek, Gstt3, Jagn1, Snx3, Acox1, Gdi2, Krt7, Zfand6, Rab11a,
Copa, Id3, Rbp1, Rasl10a, Psme1, Prodh1, Stau1, Smad5, Itm2c, Smim7, Samm50, Mmp11, Fhl1, Npm1, Eif3a, Rpl39, Slc22a5, Mtmr6, Slc38a2, Tbce, C17h6orf62-ps1, Glmp, Sptbn1, Serping1, Tnfsf12,
Cmbl, Mesd, Dcph1, Psmb3, Aspg, Atp5mc2, Ciapin1, Myh9, Slc9a3, Dynll2, Dnaja2, LOC682398, Anxa5, Atp6ap2, Ak3, Rela, Plac8, Anxa1, Phb2, Hmgcs1, Slc27a2, Csad, Trim28, Rarres2, Map2k1,
Lmbrd1, Kdelr1, Arhgap39, Hibadh, Echs1, Cryab, Sec22b, Btbd2, Psma5, Arid2, Slc25a10, Lamp1, Eps8, Ewsr1, Epcam, Gstp1, Macroh2a1, Canx, Usp2, Cyb5a, Acaa1b, Slc25a33, Swi5, Fkbp5, Rps20,
Fn3k, Ca2, Pawr, Slc44a4, Ptcd3, Tmem50b, Mag, Pck1, Col18a1, Hacl1, Coa5, Akr1a1, Bola3, Srsf5, RGD1561181, Rpl10, Atad1, Kiaa1191, Atp5pb, Sert1, Tst, Rpl12, Prdx2, Adi1, Nfe2l2,
Fth1, Ube2b, Pgam1, Chd7, Nsmce2, Mrpl11, Tmt1a, Atp5po, Rheb, Gnpnat1, Ppp2r1b, Tff3, Selenbp1, Ndufb11, Hmga2, Spp1, Ezr, Plrg1, Comt, Gatm, Tmlhe, Il33, Klk1b3, Adcy3, Chst10,
Rpl10a, Wbp2, Hsbp1, Fbxl5, Pllp, Tsn, Ndufa5, Timm17a, Dgkg, Nedd4l, Ldhb, Tram1, Gldc, Igsf11, Ppfia4, Hnrnpa1, Gar1, Ces1c, Psmc1, Napa, Cox5a, Aifm1, Slc7a7, Pgrmc1, Sdhd,
Acaa2, Fbp1, Zbtb7a, Higd1b, Mgp, Nme1, Rps19, Bckdhb, Dcxr, Eif4a1, Mif, Ndufb10, Col4a1, Cela1, Ndufaf8, Odc1, Amhr2, Unc93b1, Me1, Farp2, Nherf1, Tns1, Palm2akap2, Rnf5, Mecom,
Apoo, Spag9, Tpm4, Rps6, Ccnk, Oxa1l, Slc6a18, Fmc1, Med1, Kmt2b, Cmpk1, Cbx6, Eif2s1, Mbd6, Sec11a, Hnmt

Down-regulated or lower (284):
Decr1, Cd74, Serf2, Mmp2, Ndufs6, Ncbp1, Wdr1, Umod, Mrps30, Sft2d2, Tmem147, Ermp1, Yipf1, Pgcka1, Acss2, Mpnd, Grhpr, Pan3, Cxcl12, Ankmy2, Ppp1r1a, Cic, Eif5, Pcca, Pts,
S100a16, Gpx3, Nit1, Dusp11, Iah1, Oplah, Uqcrc2, Gbe1, Bkgd, Defb1, Ppp1r36, Rps3a, Cr1l, Mxd4, Rbbp7, Mtarc2, Ptpro, Rnpep, Prelid1, Rpl23, Ugdh, Immt, Sars1, Scp2, Map4k3,
Cotl1, Uqcc2, Uqcrh, Ankrd13c, Atp5f1d, Secisbp2l, Ubl3, Fbxo9, Mrpl41, Eln, Apoe, Auh, Glod5, Fam20c, Arl8b, Acsm2, Cops6, Trappc5, Park7, Dusp7, Mrps5, Emc10, Mrpl16, Psmb4, Hrg,
Rpl6, Pecr, C7h8orf82, Cops9, Taldo1, Fbln5, Pacc1, Khk, Adora3, Ccl6, Rab5if, Scrn2, Fmo1, G0s2, Tyrobp, Slco1a1, Hadh, Fmo3, Sorbs1, Hao2, Tubb4b, Tagln2, Dync1i2, Glyatl2, Nipsnap1,
Ikzf5, Zfp36l1, Agxt2, Wdr13, Nsmaf, Ddx50, Cdc50a, R3hcc1, Hspa8, Mrps7, Commd8, Pcbp1, Tmem11, Sod2, Nomo1, Akr7a3, Rps11, Mpc1, Slc3a1, Lsm10, Dpp7, Cisd1, Rpl32, Stn1, Ppp1ca,
Laptm4b, Chchd3, Ldhal1, Skap2, Vdac3, Spp2, Ywhah, Anpep, Nap1l4, Thap3, Lamtor1, Chmp5, Ndufb8, Lage3, Hexa, Lhpp, Tacr1, Snw1, Retsat, Aadat, Nrep, Lyz2, Plbd2, Slc22a12, Cltc,
Ndufs2, Tmem183a, Slc25a4, Ran, Tagln, Atp1b1, Naxd, Tbca, LOC302085, Txn1, Pmpca, Psph, Mrps25, HIAT1, Mrps33, Apcs, Gchfr, Aldh6a1, Sult1c2a, Atp5f1c, Pnrc1, Ap2m1, Sdhb, Cops4, Acat1,
Atp5mc3, Tspan3, Uhrf2, Atrnl1, Acads, Sostdc1, Ankrd13a, Gpm6a, Uba2, Psenen, Nme2, Serbp1, Dnpep, Mtx2, Tmod3, Ddc, L3hypdh, Calml4, Ctsf, Bnip3l, Upb1, Rnasek, Gsta2, Cdc42, Slco1a8,
Lamtor2, Nptxr, Ndufv2, Rbis, Rab29, Tmem176a, Vegfa, Tgm2, Hnrnpk, C5h1orf210, Kcna2, Cxxc5, Glul, Rnf128, Rpp14, Tnc, Gnb1, Klc1, Psat1, Sod1, Espn, Calb1, Tgoln2, Osgin1, Anapc2,
Marcks, Cltrn, Acy1, Fundc1, Ivd, Nlgn2, Fgf9, Ptdss1, Dmgdh, Rida, Igfbp5, Atp5f1a, Thada, Cd63, B3galnt1, Txnip, LOC690109, RGD1564906, Ppp2cb, Rps8, Fxyd2, Psma2, Akap4, Hnrnpm, Scn4a,
Cfap20, Nat8f3, Cryz, Eef1b2, Dusp2, Wsb2, Dus1l, Rin2, Abhd17c, Diaph1, Pyroxd2, Dync1li2, Kank1, Ggh, Atp6v0b, Tsen34, Selenof, Armc5, Ethe1, Lyplal1, Tspan12, Pfdn5, Inhbe, Lzts2, Irf2bpl,
Tmem204, Cct2, LOC103690178, Fbxw5, Cyp2e1, Arl2bp, Cope, Acsl4, Ankrd10

Set: Betahistine-1500 mg/kg in Water-Rat-Kidney-1d
